Set: PDK1 knockdown 96h HT29
Species: Homo sapiens
Database: Enrichr library L1000 Kinase and GPCR Perturbations
Set type: genes differentially expressed after knockdown, knockout, mutation or overexpression of the named gene
Resource: https://clue.io/

Up-regulated or higher (300):
RNF39, AANAT, LOC100506571, MINAR1, SUCO, ULBP1, FKBP14, RBP4, PCDHGC3, NCK1, ZNF263, CACNA1E, BPTF, C11orf16, DENR, HNRNPH3, PFKFB2, SHC3, GSTZ1, ABCG5, CANT1, PDE3A, FMR1, GGTLC2, ZFPL1,
DOCK6, LEP, RGS12, G6PC1, PNPLA3, UBXN2B, CSF2RA, KLHL26, SLC6A11, LPGAT1, IKZF4, SNRNP70, PDE1B, DLX2, MAPK4, TOX4, LRRC61, FBXO42, PNLIP, SVEP1, PPT2, PHYHIP, POLH, RNLS, EEF1AKMT2,
HOXA3, TXLNA, PCID2, MRPL35, EXPH5, FOXN3, MAP1A, MDH1, KDM5A, OR5I1, TNS1, SLC35H1, SCN10A, SLC35E2A, TCAF1, COLEC12, ALDOC, SEPTIN4, OAZ2, BCR, LIPE, IPO8, SPP1, ATP5MJ, SCT,
TRMU, HOXB5, AZIN1, VPS11, QSER1, H2AC11, TACR1, RPL22, CRYL1, RUNX2, THAP7, TRAPPC6A, HSD17B1, TOP3A, GORASP2, ASAP1-IT1, VPS26C, SQOR, TRPV5, LMF2, TSC22D4, GPX3, SKI, SLC29A2, PRMT2IP,
GFER, AVIL, IQSEC3, PRPSAP1, ABHD6, IL4R, HSPG2, RBBP9, STRN, ABO, TFPT, CTSL, SMPD3, L2HGDH, CHRD, ATP5MC3, CDKL5, BIN3-IT1, ELL, ARHGAP15, CENPT, NIPAL2, ITGAX, GPR50, CTRL,
KLHL28, PARD6B, TGFBRAP1, ATXN3, RAB31, SLC25A28, PAK3, ILRUN, TNFRSF9, PBX2, RALYL, MT1E, GLP1R, RABGGTB, SH2D1A, RPS13, GOLIM4, WDR59, CLDN9, GP1BB, TOM1L2, SETD4, MT1G, SCUBE3, CBLB,
KCNC3, CACNA2D1, HEMK2, LZTS3, IQGAP1, SIL1, INO80B, E2F2, MT2A, PCIF1, UBQLN2, SNAP91, VPS45, ALCAM, VSIG4, PCDHA5, FYCO1, PKLR, UBFD1, CLCN7, FZD8, ECH1, SAFB, HDAC4, CYP2C8,
CDKN1B, DTNB, KCNA4, GRM1, NDUFAB1, H4C2, PSMC5, SLA, IST1, IL16, N4BP3, FRS3, AMBN, PML, TRIM66, THAP11, TSC22D3, PEAK1, STOML1, TBC1D2B, ERI2, SUB1, ROS1, IBTK, HFE,
CADM3, MTHFR, MOK, DOCK9, TACC1, WARS2, CHPF, PLEKHO2, TMOD2, KCNIP2, KLK15, SLC26A6, CFI, F13B, MED16, NECTIN1, H2AC16, SLC1A4, NEMF, DNAJB12, FBLN2, SNU13, PKM, GRIK5, PRPF6,
ADAM20, CD300A, CLBA1, TUB, NIPBL, RAB40C, GFOD1, SARDH, RXRB, ANP32B, HRG, THRB, THOP1, SSUH2, SLC6A5, BCL2L2, PHGDH, FAAH, CYP2W1, IGHMBP2, HUWE1, TAP2, LINC01558, C1QTNF1, DPH2,
SENP5, FAM76A, CALCB, CDR1, DIAPH2-AS1, BORCS6, STOM, TEC, MINK1, PCDH17, CEACAM8, PTCD3, MAP4K1, HADHA, PNMA2, HYAL3, PLCB2, FPR2, HS3ST2, PTPN12, SQSTM1, PRRC2C, HNF1A, PACSIN3, CPLX2,
PCDHB17P, APOH, EBF2, GGA1, TNFSF10, SLC39A9, MYEF2, PLSCR1, SV2C, MAS1, SLCO1B1, CPVL, SMARCC1, MT1X, EIPR1, CDH3, MRTFA, MAP4, SLC12A4, EMP1, SEC63, STAM2, SORBS3, WRNIP1, CDH6

Down-regulated or lower (300):
PITX2, SNTA1, CTCF, PLXNB2, RUFY3, CDC20, MAGEB4, TEX261, ZSCAN32, KRTAP5-8, S100A10, RPS10, PRRG2, RPS6, NLGN4Y, SOX30, RNF4, FBLN5, H2AP, RAB15, IGHV5-78, EEF1E1, IVNS1ABP, NCKAP1, SH3BGR,
EXOSC1, TCF3, CAPZA1, NDUFB2, HSD17B11, KRTAP5-9, MPL, MYF5, PPP1R37, PDHA2, LCK, PANK4, GLI2, CNOT9, AGRP, CT62, HMGA1, PFDN6, GRIK4, CCDC87, RPL23A, NEIL1, CBL, AOC2, GPR173,
SDHB, BRD7, POMZP3, RPL13P5, ZDHHC6, HTR1B, SRY, CLK2, SPTA1, ADAM7, PDE6B, HR44, ZNF14, CTAGE11P, PAX3, ZSCAN9, KBTBD4, RLF, DR1, EXO1, SNAI1, ZNF428, SMG7-AS1, SAA3P, VPS28,
RUNDC3A, PRICKLE3, TAFAZZIN, PIK3CG, KDM4D, KHDC1L, IFNA1, IGHG1, PIAS3, TFIP11, CRYGC, OR7E24, ZNF75D, SPC25, GARNL3, TAF6L, RPS3A, SLC35F2, ZFY, SPIDR, CHAT, PEF1, RPS24, IARS2, PDC,
SMCP, VPS33A, TOR3A, RPL27, GSK3A, DHX15, DOCK5, DDX49, LAMB4, LINC00328, NSFL1C, SCN3A, PCNA, CUL3, PSMB4, TP53AIP1, INTS14, METTL13, ITGB3, POLR1G, RAB3B, GSTM4, ERN1, OR7E19P, SOHLH2,
LRIT1, ZCCHC4, ASIC2, CRCP, FRMD1, ZNF407, DPY19L1P1, INSL3, TRIM68, PRR7, DIRAS2, BTN2A1, PRKRIP1, AMOT, DYNC1LI1, NUP37, EDDM3B, PASK, CABP5, NELFE, DSN1, ZNF205-AS1, GP5, ARMC7, SMO,
CYLC2, SCLY, RINT1, ANKMY2, PLP2, TBX4, MTFR1, RUVBL2, ADAM30, GOLGB1, GNGT1, SLC25A17, PRPS1L1, NR2F6, CABP2, SCRT1, APBA2, FOXI1, NDC1, GPR132, IL25, CD2, POLR1C, AMN, FTSJ3,
SPRING1, CDC25B, KIAA1654, ADAM11, ZKSCAN1, CRYBA2, EMILIN2, DTL, ZNF550, WTAP, MSH2, CEP76, UFD1, RAB8A, STK25, GDF9, NCSTN, DSCC1, PIK3R3, HIC1, RTF1, MAPRE1, RPIA, SSR2, NT5C,
PRB3, XRCC1, NR2C1, CENPM, BAK1, RP2, RPL24, SPRED2, OR1G1, EFCC1, ARHGAP11A, OCM2, GTF2H1, AVPR1A, WNT8B, RPLP1, MYO3A, KRT76, GSTA3, ELOA2, RORB, H2AZ1, GFOD3P, ELAC1, NEUROD1,
DPY19L2P2, KCNV2, ZNF257, CACNB3, FAF2, SSRP1, PPP1R2C, TENM4, GLRA1, DNAI4, ZNF107, PYHIN1, SAE1, LSM2, NPR2, ZNF35, GNAI2, NOTCH1, MBD2, ONECUT1, ERCC4, ROR1, ZMYM4, ADAM19, PAQR5,
RPL9, PRRX2, DNMT3L, XRCC6, EIF3F, EDDM3A, DDX19A, ZPBP, RPF1, ATG5, OR7C2, PLEKHG6, CRB1, POLR2J, RPS23, SLC22A14, RPL19, RPAP2, TRBC2, SP2, GAPDH, DTYMK, PCDHA3, OPN1SW, ANKRD7,
CAPN2, TEF, DNM1, KCNH1, ERCC3, SERTAD2, ZBTB43, ZNF440, SLC9A3, CNTLN, KIAA1549L, GPR75, NSUN6, HOXB8, LGALS8, TTLL4, TBL1Y, BBOX1, SPATA6L, CYP4A22, SMAD5-AS1, PDE6G, EPPIN, FBXO5, CEP135
